SNX17
Homo sapiens, Harmonizome dataset LINCS L1000 CMAP CRISPR Knockout Consensus Signatures

sorting nexin 17. This gene encodes a member of the sorting nexin family. Members of this family contain a phox (PX) domain, which is a phosphoinositide binding domain, and are involved in intracellular trafficking. This protein does not contain a coiled coil region, like some family members, but contains a B41 domain. This protein interacts with the cytoplasmic domain of P-selectin, and may function in the intracellular trafficking of P-selectin. Alternative splicing results in multiple transcript variants encoding different isoforms. [provided by RefSeq, May 2012] (NCBI Entrez Gene Database, 9784)

Link: https://ncbi.nlm.nih.gov/gene/9784
Set type: gene perturbation
Association: gene-gene associations by differential expression of gene A following perturbation of gene B
Measurement: gene expression by L1000 assay

Increased expression (248):
GLOD4, CEACAM6, AQP3, GJA1, S100P, S100A8, TFPI2, SEMA5A, LUM, DSP, POSTN, AUTS2, SERPINA1, ELANE, CCN2, SCGB2A2, PAPSS2, MT1X, ALOX5, MT1F, IL7R, MMP1, COCH, XIC, HPGD,
TRIM29, CHI3L1, DNAJA3, CEACAM5, HSPA1A, GLDC, WIF1, FXYD3, CD44, PSD3, STC2, PNMA2, INAVA, EMP2, KRT20, DUSP5, GREM1, EGR1, FKBP11, GPM6B, TACSTD2, PSMB8, KRT14, ATF3, RAB11FIP1,
CYP3A5, HOMER1, CEACAM7, FXYD5, SLC4A4, MMP7, S100A9, RAB15, FGFR1, MT1M, CLC, RABEP2, S100A7, TNS3, HAL, ALDH5A1, SLC38A1, FLRT3, RGS1, DDAH1, RHBDF1, TRIP6, MT1H, TRIM22, ACD,
GPX2, AHNAK2, RND3, CXCL8, JMJD6, SULF1, ECM1, CITED2, TMEM45A, KCNJ16, LYPD3, TUFT1, SLC26A3, SCEL, IKBKE, MT1E, RNF128, CHEK2, PERP, AKR1C2, DNMT3A, LRP4, AKAP9, IL1RN, ENAH,
KRT1, ADGRE5, TAC1, BTF3P11, SLC1A1, LCN2, ATP1A2, STK32B, IRF7, PLCB4, COL3A1, ATP9A, TACC2, CSRP2, AKAP1, SMAGP, ARHGAP32, PDE4B, AKAP12, PTPRZ1, PCCB, NEDD9, MT1HL1, PACSIN2, TTC39A,
DMTF1, CCN3, SLC18A1, MX1, TLE4, DCN, HLA-C, COMT, MPPED2, FAR2, CDH17, ACADVL, GPNMB, MT1G, PIN1, ADAM10, SLC6A14, BCAP31, SPRY2, CYBA, SLC2A3, EZR, ANO10, TNFAIP6, IRS2,
KLF2, ADGRL2, CXCL13, HLA-B, MICAL1, THBS2, AMIGO2, MYO6, GRIA2, SPINK1, EPS8L1, FBP1, TSPO, LAMP3, HOPX, PI3, TCTA, G0S2, OSBPL2, CTSS, ANXA1, IFRD1, HSD17B2, COL6A3, ALDH8A1,
CRYAB, HECA, NDRG4, ARHGEF12, MVP, FOSL2, GRN, NPIPA1, SRGN, ELF3, PILRB, SCD5, ITGA3, SPRR1B, PDLIM5, HEPH, LRRN3, VIPR1, PTPRE, COX7A1, CCND3, COQ8A, EPHA2, TUBB2B, IFI27,
PGGHG, NSUN5P1, CPA3, VAMP1, CXCL5, GBP2, S100A12, CACNA1D, NSUN5, MYBPC1, CLDN10, AZGP1, PLBD1, PKD1P1, CDKN1A, CEACAM1, DSG2, SESN1, GLA, GRAMD2B, DHDDS, EGR3, SATB2, PTCH1, VAV3,
RUNX1T1, SPRR3, CCL20, IGFBP6, ALOX5AP, LIMK2, EPB41L1, DDX21, CA12, ELOVL4, TAF1D, VCAN, GARS1, VPREB1, SMAD3, ZYX, SH3BGRL3, DHRS2, WDTC1, INPP4B, GPI, USP36, OSBPL9

Decreased expression (250):
PTK2, ACTB, LGALS1, CPVL, SPARCL1, PALLD, RGS10, COMMD8, NUSAP1, SNAI2, RNASE1, MECOM, SKIC8, COL18A1, CASP2, AKR7A2, PCSK6, RPA3, ADAM28, F13A1, GALNT6, RPS4Y1, SERPINF1, POLG2, CHN2,
CDK2AP1, GPC3, IGFBP2, CDKN1C, PBK, ARID4A, GALC, FGL2, CGRRF1, COL4A5, PPA2, CLEC2B, WT1, NME7, CDKN2C, PRDX4, RCN2, RAB4A, ITPR1, NINJ2, SFRP1, WFDC2, ALDH1A1, ECI2, CST3,
CDC42, IL18, TMEM14A, MYRF, UBE2E1, BAD, WASHC3, CCP110, KIF14, PDGFD, SLC15A2, CPOX, ASPH, ANXA4, TPRKB, SKP2, POLE2, ENPP2, CDKN3, CILP, CAND1, IL13RA2, CXCL10, MS4A6A, CP,
EML3, SMYD2, SDC2, ESD, SPINT2, RAB33A, DNM1L, NPTX2, TMEM230, BCAT2, FOXA2, CCT4, HLTF, SIAH2, ITGB3BP, CXCL9, HOXB6, PRC1, CENPU, ATP10D, RESF1, BAG2, KIF1B, PITX1, CAPRIN1,
TGFBI, THBS1, SLC16A1, TMEM106C, CALD1, VBP1, HNMT, MED21, COMMD10, NELL1, ITGAE, PITPNC1, LSM2, SPATS2L, MDFIC, AIF1, PSME4, COPS4, RLIG1, CD8A, NRGN, TCEAL9, CASP8, ASCL1, ARPC5,
QDPR, SST, RSL24D1, PFDN5, FST, NDUFB5, BTBD3, CD48, PRKD3, CLGN, TESC, CYBRD1, MAP7, PCLAF, SELENOT, TCF21, DCAF10, NUP37, NPM3, AMDHD2, PTTG1, SELENOP, KRT81, MGAT2, RFK,
TFF3, RAD23B, CCNA2, CGA, SUB1, POPDC3, ERH, RACGAP1, SGPP1, RPIA, MARCHF1, ABCC4, SNCA, SUCO, PCP4, GNAO1, PLN, SSR3, MED28, FCGR2A, BTBD1, INSIG1, SNX10, CTNNB1, GREB1,
MRPL42, CA9, CD86, SPINK2, UBE2N, C11orf21, PEX2, RBBP8, CCL8, NUDT21, RASGRP3, COX7B, GEMIN2, COMMD3, NUCKS1, ATAD2, ASRGL1, VWF, REC8, NR2F2, HOXB5, PLXNC1, PSMB3, MAGEB2, HACD3,
PDE8A, MOB1A, SH3TC1, SOCS5, NETO2, EHF, MLF1, CD163, EVI2A, C2, TYMS, TSPYL5, SELENOF, GTF2A2, BAG3, IDH2, SKP1, LPCAT1, NUAK1, HMGB2, MCOLN1, CLDND1, HHEX, TOR4A, TAF15,
CHCHD2, PRSS21, CD14, TXNDC9, ALDH3A1, AIM2, SCD, ANGEL2, FUT8, CRYL1, MOCS2, RGS5, PGF, DCBLD2, FAM216A, NHS, TMEM14B, AKR7A3, DEK, TMX1, TMPO, AURKB, NCKAP1L, PGC, ABHD10
